Indomethacin-9.6 mg/kg in Water-Rat-Kidney-5d
Rattus norvegicus, Enrichr library DrugMatrix

Set type: genes differentially expressed in rat or human cells and tissues after a compound
Resource: https://ntp.niehs.nih.gov/drugmatrix/

Up-regulated or higher (325):
Acaa2, Acadvl, Acsl4, Actl6a, Aif1, Akr1b15, Alas2, Aldh6a1, Amfr, Anapc11, Anapc2, Ankrd13c, Anxa1, Arhgdib, Atg12, Atp5po, Atp6v0b, Atp6v0e2, Atp6v1h, B3galnt1, Bach1, Bcas2, Bdh2, Brk1, Bsg,
Btf3, C18h18orf32, C1h11orf58, C1qa, C1qb, C1qc, C2, Calm3, Capn15, Carhsp1, Ccdc12, Ccl6, Cct2, Cd302, Cd53, Cd74, Cdc50a, Cdh1, Cdk20, Cebpd, Cfap20, Churc1, Ciao2a, Cib1, Cisd1,
Clec4a3, Cltrn, Cmc1, Cnppd1, Commd6, Comt, Cope, Cops9, Cotl1, Cox14, Cox7a2l, Cp, Crb3, Cstb, Ctla2a, Ctsl, Ctss, Cxcl1, Cyb5a, Cyp2e1, Dcn, Decr1, Dennd6a, Dnaja2, Dnajc8,
Dusp2, Eef1b2, Eif2s1, Eif2s2, Eif3g, Eif3h, Eif4a1, Emc3, Epcam, Ephx2, Erlin1, Ezr, Fabp4, Farsb, Fbxo9, Fcf1, Fcgr3a, Fcgrt, Fgl2, Fmc1, Folr1, Fuca1, G0s2, G3bp2, Gbe1,
Gc, Gda, Gdf15, Ggh, Gk, Glrx3, Glyatl2, Gmfg, Gnpnat1, Gpx2, Gpx3, Grpel1, Gsta2, Gsta3, Gstp1, Hacl1, Hadhb, HIAT1, Hif1a, Higd2a, Hmgb1, Hspe1, Iah1, Ibsp, Inmt,
Irak2, Itm2c, Itpa, Kcna2, Kgd4, Klc4, Pnp, Lage3, Lamb1, Lamtor1, Lamtor2, Lcn2, Ldha, Ldhal1, LOC302085, LOC312678, LOC494529, LOC679725, LOC685548, Lrp1, Lrrc42, Luc7l2, Lypla1, Lyrm1, Lyz2,
Manbal, Mat2b, Mcrip2, Med21, Mgat3, Mgp, Mgst1, Mmp14, Mrpl16, Mrpl32, Mrpl53, Mrps33, Mrps35, Mrps5, Mrps7, Mtmr2, Nap1l4, Nat8f3, Naxe, Ndufb8, Ndufs2, Nedd8, Nfe2l2, Nme1, Nme2,
Npc2, Nptxr, Nubp1, Ostf1, Pacc1, Pdcd2, Pdcd6ip, Pecr, Pfdn1, Pfdn5, Pi4ka, Pitpnb, Pklr, Plac8, Pnpla2, Pnpt1, Pola2, Polr2i, Ppa1, Ppie, Ppp1ca, Ppp2ca, Prdx1, Prkd3, Prodh1,
Prpf4b, Prph, Psma5, Psma6, Psmb10, Psmb3, Psmb4, Psmb7, Psmd13, Psmd6, Psme1, Ptgds, Pts, Rab11a, Rack1, Ran, Ranbp9, Rarres2, Rbbp6, Rbis, Rbm3, Rbp1, Rexo2, RGD1561181, Rhoc,
Rnf128, Rpl10, Rpl13a, Rpl21, Rpl23, Rpl32, Rpl35a, Rpl39, Rps10, Rps11, Rps15, Rps17, Rps20, Rps3a, Rps5, Rps6, Rps8, Rsl1d1, Rsrc2, RT1-Da, RT1-DMa, RT1-DMb, S100a4, S100a9, Sar1b,
Sec11a, Selenof, Selenoh, Serpina3n, Serping1, Sft2d1, Slc22a1, Slc34a2, Slc6a18, Slc9a3, Slpi, Smad5, Snn, Snrpel1, Sod1, Sod2, Sorbs1, Spcs3, Spp1, Srxn1, St3gal6, Stmp1, Sult1a1, Sult1c2a, Tacr1,
Taldo1, Tbca, Tent4b, Terf2ip, Tff3, Tgoln2, Timm10, Tmcc2, Tmed7, Tmem11, Tmem147, Tmem14c, Tmem208, Tmem223, Tmem252, Tmem256, Tmem50a, Tnc, Tnfrsf12a, Tpd52l2, Tpt1, Trappc8, Trpm7, Tsc22d1, Txn1,
Tyrobp, Ube2b, Ube2e2, Ubl3, Ucp2, Unc50, Uqcc2, Urm1, Urod, Use1, Usp3, Usp5, Vim, Vps29, Vps51, Washc3, Wdr1, Wfdc2, Ybx3, Yipf1, Yrdc, Ythdf3, Ywhag, Zfand6, Zfp746

Down-regulated or lower (275):
Abca2, Abhd14b, Abhd17c, Acadm, Acox1, Acsm2, Acss2, Acta2, Acy1, Acyp1, Adh1c, Adi1, Adora3, Agtrap, Ahcy, Ak3, Akap17a, Akr1a1, Akr1b1, Akr7a3, Anapc5, Anpep, Apcs, Araf, Aspa,
Atf3, Atp1b1, Atp2b1, Atp5f1a, Atp5f1d, Atp5mc3, Atp5mf, Atp5pb, Atp6ap2, Atp6v1a, Atrnl1, Bckdhb, Bckdk, Bex3, Bkgd, Btbd1, Btg2, C13h1orf115, Ca2, Calb1, Camk2n1, Canx, Cbs, Ccn2, Cd63,
Cdhr5, Cfl1, Chchd3, Chd4, Cisd3, Clp1, Cltc, Coa5, Cox7b, Cpd, Cryab, Crym, Cs, Csde1, Csrp1, Ctbp1, Cth, Ctsh, Cubn, Cul3, Cx3cl1, Cxxc5, Cycs, Cyp4a8, Dao,
Dcxr, Ddc, Ddx6, Dgkg, Dhtkd1, Dio1, Dlat, Dmgdh, Dnpep, Dstn, Dusp7, Echdc2, Echs1, Eci3, Eef2, Egf, Ehd1, Eif5b-ps1, Enpep, Eps8, Ermp1, Espn, Ethe1, Etnk1, Fads1,
Fahd2a, Fbln5, Fbp1, Fbxw11, Fbxw5, Fmo1, Fmo3, Fos, Fth1, Fxyd2, G6pc1, Gabarap, Gadd45a, Galm, Galnt11, Gatm, Gclc, Gclm, Gdi2, Glb1, Grhpr, Gstt3, H1f0, Haao, Hadh,
Hand1, Hao2, Herpud1, Hibadh, Hk1, Hsbp1, Hsd11b2, Hspa8, Igfbp5, Ipmk, Irf2bpl, Ivns1abp, Jun, Kank1, Kctd6, Klf4, Klf9, Kmt5a, Krt7, Lactb2, Lamp1, Lamp2, Laptm4b, Ldhb, LOC103690178,
LOC690109, Lrp2, Micos10, Mpc1, Mpnd, Mpp1, Mpst, Mrfap1, Msmo1, Mxd4, Myh9, Ndel1, Ndrg1, Ndufb10, Ndufb5, Nherf1, Nid2, Ninj1, Nlgn2, Nnt, Notch2, Nr2f6, Nrep, Nudt4, Osgin1,
P4hb, Pacsin2, Pah, Palm2akap2, Pcbp1, Pccb, Pdia3, Pdk2, Perp, Pgap6, Pgk1, Pgrmc1, Phb2, Plpp3, Pnrc1, Ppfibp1, Ppp1r1a, Ppp2r1b, Prkar2a, Prlr, Prss8, Psat1, Psph, Ptcd3, Pttg1ip,
Pyroxd2, Rab11b, Rab17, Rab29, Ranbp1, Rap1gap, Rbm8a, Rdh10, Ren, Rfk, Rhcg, Rida, Ripk4, Rnasek, Rnf19a, Rnf5, Rpl6, Rtl8a, Samm50, Sat2, Sdcbp, Selenop, Sephs2, Sert1, Slc22a12,
Slc25a10, Slc25a25, Slc25a3, Slc25a30, Slc27a2, Slc37a4, Slc38a2, Slc3a1, Slc4a4, Slc6a8, Slco1a1, Smpd1, Snx3, Sostdc1, Sparc, Spon1, Srrm2, Srsf5, Stard7, Stt3b, Sypl1, Thada, Thtpa, Tmbim6, Tmed2,
Tmem51, Tns1, Tollip, Tpcn1, Tpm4, Tpp1, Tsc22d4, Tsen34, Tspan3, Tubb4b, Uap1l1, Uba2, Umod, Uqcrc2, Uqcrh, Vdac2, Vdac3, Wbp2, Wdfy1, Wls, Wwc2, Xylb, Zfp36, Zfp36l1, Zfp469
